Gene set: HK1
Organism: Homo sapiens
Source: Harmonizome dataset LINCS L1000 CMAP CRISPR Knockout Consensus Signatures
Set type: gene perturbation
Association: gene-gene associations by differential expression of gene A following perturbation of gene B
Measurement: gene expression by L1000 assay
hexokinase 1. Hexokinases phosphorylate glucose to produce glucose-6-phosphate, the first step in most glucose metabolism pathways. This gene encodes a ubiquitous form of hexokinase which localizes to the outer membrane of mitochondria. Mutations in this gene have been associated with hemolytic anemia due to hexokinase deficiency. Alternative splicing of this gene results in five transcript variants which encode different isoforms, some of which are tissue-specific. Each isoform has a distinct N-terminus; the remainder of the protein is identical among all the isoforms. A sixth transcript variant has been described, but due to the presence of several stop codons, it is not thought to encode a protein. [provided by RefSeq, Apr 2009] (NCBI Entrez Gene Database, 3098)
Link: https://ncbi.nlm.nih.gov/gene/3098

Increased expression (249):
IFI44L, IFIT1, IFI27, MX1, SERPINF1, IL32, LAMP3, HERC5, APOD, LGALS3BP, ALDH1A3, SLIT2, ADH1B, TSPAN8, ANXA3, USP18, ARID4A, C7, BCHE, MX2, OAS2, DNM1L, HERC6, AZGP1, SERPINA5,
TENT5A, CFI, A2M, IFI44, DHRS2, ISG15, SRPX, NFATC3, TGFBR3, XAF1, PTPRN2, OAS3, MGP, FGFR1, ISLR, TUBB2A, LRIG1, PEG10, GALNT6, ASCL1, CILP, COL15A1, CCN2, NIBAN1, IFIT3,
EGR2, SPON2, NID1, RSAD2, SOBP, PTCH1, GATA6, ALDH1A1, DPT, HEATR1, IL17RB, MFAP4, PEG3, TYRP1, DYNLL1, IFIH1, FABP4, ALB, HSPA1A, NELL2, FXYD6, TFF3, C1S, ALDH1A2, SFRP4,
EPCAM, ITPR3, FIS1, ANK2, F2R, IGF1, PLA2G4C, CANT1, PGC, CSRP3, IGFBP2, ASNS, LGALS13, ZKSCAN1, AKAP12, MTUS1, CXCR4, REEP1, LYZ, CLIC5, DLK1, OAS1, WT1, RGL1, CCNA2,
EGR1, GNAS, MBL2, SRSF1, RIGI, SAMD4A, CIAPIN1, CTSH, RPS6KA3, LHFPL6, AGR2, MOXD1, APOA1, SNX7, ANO1, C1R, NDRG4, JAK1, KLHL41, PDLIM2, ISL1, GCH1, KLK11, CTSK, BST2,
ATF3, NES, RUNX1T1, THBS4, CCNG1, OASL, KLK10, EGR3, EMP2, SCG5, LAMA2, TUBA1A, GPC3, SLC12A2, NR2F1, FUT8, MNAT1, INPP5A, BAX, INPP4B, MLXIP, ANKRD10, HSPH1, HLA-DQA1, PDE3B,
CCL19, EEF1A2, SFTPC, DCN, HSPA4L, RETREG1, LAMB1, PRUNE2, OPHN1, OGN, SULT1C2, FBLN5, APOB, RELN, NAV3, IFI6, VPS72, CEL, FBN1, GAB2, OSR2, UGCG, MAGEA1, GPNMB, ECM1,
TNNC1, SYNM, TOX3, ITGA4, SST, IFI16, PDGFRL, TSPAN13, PXDN, CTSC, MYO6, DDX60, PKP2, PTGIS, ADAMTS1, BPHL, PNMA1, PAM, TRIM22, CEP57, MATN2, ADAR, COLEC12, GATM, EXOC5,
ALOX15B, FAR2, CYP1A1, GASK1B, GARS1, NDUFA10, ACSL1, CCL5, ABCB1, KANK2, PRKACA, SERPINH1, PDHX, MAGEA4, LIF, HIPK3, ROBO1, RFC2, PLCB4, SMPX, BMAL2, CLEC11A, DHCR7, ADGRG2, NKX2-2,
BTG2, SFTPA2, MEOX1, MAGEA12, MPDZ, REV3L, NDUFS2, HOXC6, NOX4, SOAT1, MEOX2, PTP4A3, NR2F2, TUBB2B, CADPS2, ODAM, CHGB, MECOM, FILIP1L, CACNA1D, NNT, HOXA5, ESRP2, IFIT2

Decreased expression (250):
HK1 CA12 MAOA ADIRF LXN CP GJA1 MAP7 CASP2 CSGALNACT1 TMEM158 ADM CLCA4 FTH1 FCGBP MXI1 INHBB RPA3 H1-2 CEACAM7 CHST2 SLC30A1 PPP1R3C EREG KRT15
SRGN GLUD1 PER2 CD14 BASP1 SAT1 ID1 EVI2A DEPTOR MUC1 MS4A12 CAPN1 ARNT2 S100A9 JCHAIN SALL1 ZG16 NPTX2 SLC39A8 CA4 SPINT2 LEFTY1 KRT5 MYOF SLC14A1
AQP3 ST6GAL1 LEPR SH3BGRL BPGM SLC6A8 APOBEC3B MT1M GUCA2A RGCC CRYAB BLVRB KRT14 SIK1 KRT13 ABCC3 P3H2 H2AZ2 SDC1 NRGN FXYD2 BBOX1 TBXA2R CAST COXFA4L2
ATP13A3 CYBRD1 TP53I3 BHMT PLAAT4 SLC16A4 TALDO1 NTRK2 IVNS1ABP ANGPT1 HS2ST1 BCL11A CA2 FAM13A SLC2A5 AKR1C3 EAF2 ADH5 MUC2 CXCL9 PTP4A2 RARRES1 ALDH1L1 HBD SFN
ASPH SLC15A2 PI3 NNMT NOTCH1 RFNG MZB1 KYNU RBM47 TOR1A CYBB MUC4 NAV2 KLF1 ZNF395 CRIP1 FOXG1 STC1 LOX TRAPPC3 SLC1A1 ANGPTL4 VAV3 SLC4A4 CD86
ATXN10 KCNJ16 ZNF185 AKAP8 RAPGEF2 PFKFB3 CDA DHRS9 LPAR1 HK2 AVPI1 MID1 MAP3K5 GALNT14 ACSM3 HTATIP2 RIDA PPP1R16B ERLIN1 PF4 KCNAB1 YPEL5 TPD52L1 IDO1 PPBP
TCIRG1 VNN1 HILPDA SH3YL1 SLC17A3 NT5E FST BTF3P11 KRT7 AREG RTN3 ITGAE PCP4 ADK AOC1 GFAP H2AC6 ID3 EHBP1L1 ARHGEF9 ZFP36L2 TMEM14A SAMSN1 ACTR5 PDLIM1
AHSP LTBP1 PPP1CB MAN1A2 SLC26A3 CREG1 FOXC1 GPX3 CD9 WBP1L RIN2 CRIPT SGMS1 ALAS2 ETNPPL ZBTB18 GATA1 DCXR DIPK1A TFDP2 TNC GSTO1 MFGE8 PRKACB CAPG
PLOD2 NOTCH3 BID SLC22A5 PLPPR1 VSIG4 TRIM29 EIF5A PLPP3 DYNLT1 DSE SERPINI1 GCAT SSR3 S100A8 TFR2 SGK1 CXCL14 SLC3A1 HBZ EML3 CDS2 PIK3CB MT3 MT1X
MACIR GPX1 HSD11B2 ANXA4 DDN DHDDS SOD2 ICAM4 ANPEP EZR KCNQ1 LUZP1 CD38 TSC22D1 TNFRSF17 FUCA1 GADD45A FGFR3 FAM30A PARP16 ZDHHC4 TPST2 FAM117A PIM2 UROD
